BRD-K37831546
Homo sapiens, Harmonizome dataset LINCS L1000 CMAP Chemical Perturbation Consensus Signatures

Set type: small molecule perturbation
Association: gene-small molecule associations by differential expression of gene following small molecule perturbation
Measurement: gene expression by L1000 assay

Increased expression (327):
MAP3K19, SOCS7, HTR1D, TACR3, TPSD1, ANKRD40, RPIA, MARCHF6, SPAG8, GRIK4, GRM4, HNRNPUL2, SLAMF1, HTR1B, FSTL3, MRC2, SH2B2, TNK1, ANO10, MAP4K2, TRAK2, SCCPDH, ZNRF4, FOXI1, MAP4K1,
PEX5, BCAS4, MAPRE3, SLC25A42, HEYL, PDZD7, ADCY9, IL3, OSBPL7, ARSA, PHKG1, ACTL7B, HTR3B, EBI3, UROS, PDE6G, IZUMO4, HOXB1, MGAT5, ATP2C2, DAG1, GUCY1B2, EFNA2, ZNF79, SIX1,
GSK3A, MED4, LCN1, ITGB2, ACADL, SCN1B, VPS53, EPAS1, CD3G, LTA, B3GAT3, TTC9, PPP6C, TMEM8B, ARHGAP28, C2CD2, RFTN1, HS6ST1, DENND1C, MTNR1A, FZD9, ASXL1, TMEM259, RBCK1, STX10,
AGMAT, UGGT1, ATP6V0A4, CCNK, TSSK2, RUNX3, MN1, PIN1P1, GJB4, ODF1, RPL13P5, HYI, BPY2, SPANXD, GPRC5C, GRPR, SSTR5, PRSS53, BFSP1, AKAP13, CEP85, RAB14, C11orf16, RPL3L, AVP,
PMPCA, RSAD1, PRDM9, RXFP3, ST6GALNAC4, ARHGEF10, OXTR, OR1A2, HSD3B1, ALDH3B2, TBC1D22A, USP19, PTPN6, ENDOD1, TMEM74B, NSMF, ITPR2, NACC2, PRR14, BCL2L1, ABCC3, SGCA, L1CAM, CIZ1, PTGER1,
DNASE1L2, FNDC11, HDHD3, CLN6, CDK16, RPL12, TMSB4Y, CST6, ITPKC, DNAJB2, IDH3G, SPPL2B, ERCC2, OTUD7B, KCNJ9, ABCB11, CD151, TFPT, HNF1B, TSC1, DHRS3, DGKQ, NEUROG1, PNPO, CRYBB3,
CC2D1A, WNT16, GSN, PCDHGA1, SHARPIN, CARM1, ANKMY1, ATF6B, DGKD, PSORS1C1, CCT3, NUP155, ACSS3, GRIN1, PYY2, NPFFR1, ARHGEF5, ZNF428, NEDD9, KANK3, PLEK2, ABCD1, CATSPERG, ABO, PHF7,
SURF2, CACNA2D2, LIMD2, LAMP3, GFRA3, SPI1, NRCAM, ACVRL1, FBXW10B, TRAF2, CYP2U1, APOE, SPATA20, C6orf15, PORCN, CCDC57, BBLN, HTRA2, EIF5B, DDX41, WNT7A, RNF2, KIF17, KLHL1, IFI30,
SYNPO, PNPLA6, SLC6A9, POMT1, JAG2, MAPK4, MGAT4B, CHD1, CLPB, DLX4, PAOX, RFX2, RANBP2, HOXD12, ASAP3, RIMS2, DPM2, PCDHGA3, SMG6, IFI44, TLE3, KRT84, FNDC8, BMP4, MMP17,
ITPR3, BRD3, TRABD, ZBTB32, AQP6, CNTFR, GJA8, BRPF1, GOLGA2P5, BPIFA1, XPO4, HROB, TBC1D17, TCHH, LFNG, HTATIP2, MRPL12, OSBPL3, FOXK2, OXT, CROCC, REX1BD, MBL1P, FBXW2, ZMYND10,
PDGFA, LSM12, VCX2, SNAI1, MBD1, GRTP1, HLCS, CLIC3, FOXA2, VSX1, FKBP8, NOC4L, EPB42, ITPRID2, TMEM59L, FOXN3, SCN10A, APEH, TGIF2, SLC9A3, SPAG6, SLC16A3, KANSL3, RRBP1, MYH6,
UCN, SORBS3, SDHAP1, RAC3, SIPA1, CEP112, AICDA, AP2B1, TFDP3, MAZ, IER5, PFKM, NPPC, ADARB1, DHX58, TNFSF11, GRK5, ZDHHC24, FOXD3, ANXA2P2, RHBDD3, GID4, CD70, FCER2, GNRH2,
GJA5, AMHR2, PLOD3, FYCO1, WNT11, KISS1, ENTPD6, CATSPERZ, GABRE, PAX7, DMAC2, TIMM44, DBNDD1, FBXO22, NEK3, IRX5, MYO9B, PDK3, POU3F3, INPPL1, PRICKLE3, NFKBIE, TUBG1, IL17RC, FMO2,
GPR31, SOX21

Decreased expression (250):
CFL1, MSRA, RPS18, TDP2, MFSD1, ADGRA3, MOG, TCEAL2, PSME3IP1, FPR2, TRIM27, ZNF804A, NR0B1, ANAPC13, WDR45B, FNTA, IDO1, BTN2A2, CEBPD, PGGT1B, SQOR, BCHE, KCNN2, RFPL1S, MMP16,
TYW2, MSL1, MOBP, PID1, ENOSF1, RNF13, CCND1, DENND2D, RPL39, PPIA, INPP1, NUDT11, ZNF426, THNSL1, PRRG4, MYO5C, NKX2-2, KCNJ2, EIPR1, THUMPD1, P2RY13, ELOB, TMEM186, ST3GAL6, KRT10,
RAG1, GINS3, BEX1, DMXL2, RPS23, TPMT, DHDDS, RFC4, SH3GL2, GLS2, PLAGL1, MAN1A2, TTC1, MSRB1, ADCY10, WASHC5, ZNF280A, BEND5, AP3M2, EEF1AKMT3, PIK3C3, CADPS2, HIBCH, CHTOP, MOGAT2,
ZNF140, GCLC, ELK4, DUSP26, MFAP3, RFC5, SLC44A1, CTBS, BTN2A1, DPY19L2P2, FAM20B, DGKB, PLCL1, BET1, RFPL3, CDC5L, TLR1, LINS1, PIK3CG, NUMB, NT5C2, TGFBR3, RMI1, MMUT, MYL6,
LINC00115, NDUFS4, FANCI, MOCS2, MAD2L1BP, LONP2, GCG, ELAVL2, SHTN1, ADD3, CTDSP2, MMP8, TBC1D19, PLA2G12A, CNKSR2, ELAVL4, CRISP3, SCN1A, NETO2, SLC35E3, HTN3, ATP1B1, KAT6B, NCAPG2, CLCA4,
PRSS16, PEG3, IQGAP2, RPP14, FBXL5, SCAMP1, DET1, SFI1, POU4F2, TYW1, TMEM134, CYRIA, TMF1, BMP2K, CAND1, WASF3, TRMT9B, MAPK1, DUT, TBCB, ENOX2, IAPP, FUT9, GP6, ERLIN2,
ITGB3BP, CGRRF1, AMFR, SRPK2, SECTM1, AP1AR, LTN1, RPL27, VTCN1, GPR85, PRPF38B, LDAH, MNDA, QDPR, TMPRSS11E, LEMD3, ZER1, MAGEL2, ZNF493, PIGC, FOLH1B, DLGAP1, TAS2R16, FAM204A, LGR5,
MCM2, NSMCE4A, PRR5L, CENPQ, LRRN2, OLAH, RALB, RINT1, VAV3, C3AR1, CASC3, SYNRG, SERPINB2, GNS, DTWD1, ARG2, TMED7, TINF2, PIP4K2C, TSFM, TRIT1, RNF130, YES1, DGKG, CENPN,
CA4, CPA1, CPM, DUSP6, DCLK2, ST8SIA1, OLIG2, TWF1, ZNF143, CKS1B, NOL4, S100A12, CYLC1, BAHD1, ZNF200, FAIM, TCL1B, ASPH, ZNF529, RPL37A, GRIN2B, CSN1S1, TNFSF13B, NSUN3, NAV3,
PIMREG, FAM32A, LEPROT, MED8, ETV1, MORC1, ECHDC1, NDUFB2-AS1, IFT74, TSPAN31, CCL7, PARL, GLA, RIPOR2, RERGL, IFFO1, UGT8, RPS10, GAS1, WDFY3, SNX2, FAM186A, POLR3B, UBE2J1, PPP1R9A
